Gene list: Goserelin (acetate)_HOP62
Species: Homo sapiens
Database: Harmonizome dataset Tahoe Therapeutics Tahoe 100M Perturbation Atlas
Description: Goserelin (acetate) perturbation in HOP62 cell line (Tahoe Therapeutics)
Set type: drug perturbation
Association: gene-drug perturbation associations by differential expression of gene following drug perturbation
Measurement: gene expression by RNA-seq

Increased expression (100):
- MT2A (metallothionein 2A)
- DCBLD2 (discoidin, CUB and LCCL domain containing 2)
- LAMB3 (laminin subunit beta 3)
- AKAP12 (A-kinase anchoring protein 12)
- RPS6 (ribosomal protein S6)
- MYH9 (myosin heavy chain 9)
- UACA (uveal autoantigen with coiled-coil domains and ankyrin repeats)
- HNRNPA2B1 (heterogeneous nuclear ribonucleoprotein A2/B1)
- PTMA (prothymosin alpha)
- RPS3 (ribosomal protein S3)
- HSP90AA1 (heat shock protein 90 alpha family class A member 1)
- AHNAK (AHNAK nucleoprotein)
- DST (dystonin)
- HSPA8 (heat shock protein family A (Hsp70) member 8)
- ITGA2 (integrin subunit alpha 2)
- NPM1 (nucleophosmin 1)
- DUSP6 (dual specificity phosphatase 6)
- PLOD2 (procollagen-lysine,2-oxoglutarate 5-dioxygenase 2)
- RPS8 (ribosomal protein S8)
- HSP90AB1 (heat shock protein 90 alpha family class B member 1)
- GOLGB1 (golgin B1)
- ZBTB38 (zinc finger and BTB domain containing 38)
- HIVEP2 (HIVEP zinc finger 2)
- CD44 (CD44 molecule (IN blood group))
- RPS12 (ribosomal protein S12)
- CAVIN1 (caveolae associated protein 1)
- SPTBN1 (spectrin beta, non-erythrocytic 1)
- HNRNPH1 (heterogeneous nuclear ribonucleoprotein H1)
- TPT1 (tumor protein, translationally-controlled 1)
- PRRC2C (proline rich coiled-coil 2C)
- HNRNPU (heterogeneous nuclear ribonucleoprotein U)
- SIPA1L1 (signal induced proliferation associated 1 like 1)
- TIMP1 (TIMP metallopeptidase inhibitor 1)
- RASSF8 (Ras association domain family member 8)
- PLAUR (plasminogen activator, urokinase receptor)
- BICD1 (BICD cargo adaptor 1)
- CAPRIN2 (caprin family member 2)
- SEPTIN9 (septin 9)
- RPL26 (ribosomal protein L26)
- VCL (vinculin)
- RPL37A (ribosomal protein L37a)
- RPL12 (ribosomal protein L12)
- CALM1 (calmodulin 1)
- EXT1 (exostosin glycosyltransferase 1)
- TM4SF1 (transmembrane 4 L six family member 1)
- NAP1L1 (nucleosome assembly protein 1 like 1)
- TMED9 (transmembrane p24 trafficking protein 9)
- MAP1B (microtubule associated protein 1B)
- DDX5 (DEAD-box helicase 5)
- RRM2 (ribonucleotide reductase regulatory subunit M2)
- MAP4K4 (mitogen-activated protein kinase kinase kinase kinase 4)
- PITPNC1 (phosphatidylinositol transfer protein cytoplasmic 1)
- RRBP1 (ribosome binding protein 1)
- EGFR (epidermal growth factor receptor)
- WWTR1 (WW domain containing transcription regulator 1)
- TRIO (trio Rho guanine nucleotide exchange factor)
- KTN1 (kinectin 1)
- SFTPA2 (surfactant protein A2)
- VMP1 (vacuole membrane protein 1)
- CD55 (CD55 molecule (Cromer blood group))
- MSN (moesin)
- ACTN4 (actinin alpha 4)
- ABL2 (ABL proto-oncogene 2, non-receptor tyrosine kinase)
- BRD2 (bromodomain containing 2)
- DNAJC5 (DnaJ heat shock protein family (Hsp40) member C5)
- KPNA4 (karyopherin subunit alpha 4)
- RPL14 (ribosomal protein L14)
- BZW1 (basic leucine zipper and W2 domains 1)
- BDP1 (BDP1 general transcription factor IIIB subunit)
- AKAP9 (A-kinase anchoring protein 9)
- MPRIP (myosin phosphatase Rho interacting protein)
- SYNE2 (spectrin repeat containing nuclear envelope protein 2)
- SPRED2 (sprouty related EVH1 domain containing 2)
- RPS17 (ribosomal protein S17)
- EIF3A (eukaryotic translation initiation factor 3 subunit A)
- RPS27A (ribosomal protein S27a)
- JAG1 (jagged canonical Notch ligand 1)
- DSPP (dentin sialophosphoprotein)
- NUCKS1 (nuclear casein kinase and cyclin dependent kinase substrate 1)
- CRIM1 (cysteine rich transmembrane BMP regulator 1)
- DYNC1H1 (dynein cytoplasmic 1 heavy chain 1)
- EIF4G2 (eukaryotic translation initiation factor 4 gamma 2)
- RPS2 (ribosomal protein S2)
- PLEC (plectin)
- PPFIBP1 (PPFIB scaffold protein 1)
- RPL23 (ribosomal protein L23)
- RPL34 (ribosomal protein L34)
- GRAMD1B (GRAM domain containing 1B)
- GOLGA4 (golgin A4)
- H1-4 (H1.4 linker histone, cluster member)
- BCAR3 (BCAR3 adaptor protein, NSP family member)
- APLP2 (amyloid beta precursor like protein 2)
- SQSTM1 (sequestosome 1)
- RPS21 (ribosomal protein S21)
- CENPF (centromere protein F)
- MKI67 (marker of proliferation Ki-67)
- SLC2A3 (solute carrier family 2 member 3)
- TOP1 (DNA topoisomerase I)
- NECTIN2 (nectin cell adhesion molecule 2)
- RPL11 (ribosomal protein L11)

Decreased expression (100):
- VIM (vimentin)
- GAPDH (glyceraldehyde-3-phosphate dehydrogenase)
- FN1 (fibronectin 1)
- IGF2 (insulin like growth factor 2)
- SERPINE1 (serpin family E member 1)
- CDH13 (cadherin 13)
- SIPA1L3 (signal induced proliferation associated 1 like 3)
- SPARC (secreted protein acidic and cysteine rich)
- PABPC1 (poly(A) binding protein cytoplasmic 1)
- PHLDA1 (pleckstrin homology like domain family A member 1)
- COL6A1 (collagen type VI alpha 1 chain)
- EGR1 (early growth response 1)
- FNDC3B (fibronectin type III domain containing 3B)
- P4HB (prolyl 4-hydroxylase subunit beta)
- LOX (lysyl oxidase)
- ERO1A (endoplasmic reticulum oxidoreductase 1 alpha)
- BCAT1 (branched chain amino acid transaminase 1)
- TENM2 (teneurin transmembrane protein 2)
- P4HA1 (prolyl 4-hydroxylase subunit alpha 1)
- NDRG1 (N-myc downstream regulated 1)
- GLIS3 (GLIS family zinc finger 3)
- APBB2 (amyloid beta precursor protein binding family B member 2)
- CCND1 (cyclin D1)
- IGFBP3 (insulin like growth factor binding protein 3)
- FAM13A (family with sequence similarity 13 member A)
- CXCL8 (C-X-C motif chemokine ligand 8)
- GRB10 (growth factor receptor bound protein 10)
- NGLY1 (N-glycanase 1)
- PDIA3 (protein disulfide isomerase family A member 3)
- PKM (pyruvate kinase M1/2)
- STC1 (stanniocalcin 1)
- RBPJ (recombination signal binding protein for immunoglobulin kappa J region)
- MAML3 (mastermind like transcriptional coactivator 3)
- ASPH (aspartate beta-hydroxylase)
- TANC2 (tetratricopeptide repeat, ankyrin repeat and coiled-coil containing 2)
- SBF2 (SET binding factor 2)
- AGAP1 (ArfGAP with GTPase domain, ankyrin repeat and PH domain 1)
- IL1RAPL1 (interleukin 1 receptor accessory protein like 1)
- ANTXR2 (ANTXR cell adhesion molecule 2)
- HMGA1 (high mobility group AT-hook 1)
- IGFBP4 (insulin like growth factor binding protein 4)
- DLG1 (discs large MAGUK scaffold protein 1)
- TGFBI (transforming growth factor beta induced)
- FOSB (FosB proto-oncogene, AP-1 transcription factor subunit)
- UBE2E2 (ubiquitin conjugating enzyme E2 E2)
- KCNMA1 (potassium calcium-activated channel subfamily M alpha 1)
- PDE10A (phosphodiesterase 10A)
- VDAC1 (voltage dependent anion channel 1)
- TMEM165 (transmembrane protein 165)
- CALU (calumenin)
- F3 (coagulation factor III, tissue factor)
- ZNF207 (zinc finger protein 207)
- PAG1 (phosphoprotein membrane anchor with glycosphingolipid microdomains 1)
- BPNT2 (3'(2'), 5'-bisphosphate nucleotidase 2)
- PGK1 (phosphoglycerate kinase 1)
- ZNF292 (zinc finger protein 292)
- CDCP1 (CUB domain containing protein 1)
- TPM4 (tropomyosin 4)
- HMGA2 (high mobility group AT-hook 2)
- ZBTB20 (zinc finger and BTB domain containing 20)
- USP3 (ubiquitin specific peptidase 3)
- ITGB1 (integrin subunit beta 1)
- SEC24A (SEC24 homolog A, COPII component)
- BMPR2 (bone morphogenetic protein receptor type 2)
- FTH1 (ferritin heavy chain 1)
- BIRC6 (baculoviral IAP repeat containing 6)
- GNAS (GNAS complex locus)
- MRPS6 (mitochondrial ribosomal protein S6)
- CYB5R3 (cytochrome b5 reductase 3)
- ARF4 (ARF GTPase 4)
- PFKFB4 (6-phosphofructo-2-kinase/fructose-2,6-biphosphatase 4)
- CLMP (CXADR like cell adhesion molecule)
- UBA6 (ubiquitin like modifier activating enzyme 6)
- TPM1 (tropomyosin 1)
- FOSL1 (FOS like 1, AP-1 transcription factor subunit)
- SOX5 (SRY-box transcription factor 5)
- USP34 (ubiquitin specific peptidase 34)
- MMP12 (matrix metallopeptidase 12)
- CUX1 (cut like homeobox 1)
- SEC31A (SEC31 homolog A, COPII component)
- CD109 (CD109 molecule)
- RIN2 (Ras and Rab interactor 2)
- RNF24 (ring finger protein 24)
- ADM (adrenomedullin)
- DIAPH2 (diaphanous related formin 2)
- HILPDA (hypoxia inducible lipid droplet associated)
- RLF (RLF zinc finger)
- SP3 (Sp3 transcription factor)
- WDR45B (WD repeat domain 45B)
- HSP90B1 (heat shock protein 90 beta family member 1)
- WDFY2 (WD repeat and FYVE domain containing 2)
- PTPN14 (protein tyrosine phosphatase non-receptor type 14)
- SETD5 (SET domain containing 5)
- PLEKHA5 (pleckstrin homology domain containing A5)
- ATG7 (autophagy related 7)
- SLC25A36 (solute carrier family 25 member 36)
- COL6A3 (collagen type VI alpha 3 chain)
- APOLD1 (apolipoprotein L domain containing 1)
- TEAD1 (TEA domain transcription factor 1)
- INSIG2 (insulin induced gene 2)
